CLK1 knockdown 96h MCF7
Homo sapiens, Enrichr library L1000 Kinase and GPCR Perturbations

Set type: genes differentially expressed after knockdown, knockout, mutation or overexpression of the named gene
Resource: https://clue.io/

Up-regulated or higher (300):
GPR22, FARS2, RPL29, MRPL35, OPLAH, TRMU, SYTL2, ALG5, SSX3, FAIM, VN1R1, HEXA-AS1, CUEDC2, CETN3, CT55, RALB, CCL8, TEFM, USP24, IFNA6, SKAP2, SCRN3, GIPR, ST8SIA1, GRIK5,
CASZ1, DHX29, ATRX, SMIM8, CMTR1, NPY2R, OGA, LMOD1, ITGB6, CRACDL, NONO, STRA6, PARP3, TTPAL, DNAL4, CASP4, FGF14, PCSK2, TBKBP1, OGT, TCTN3, LOC729164, APOBEC3C, KATNB1, ENTPD7,
RIN3, MAB21L1, TFB1M, XPC, ZNF764, EPRS1, PRODH2, AKAP10, C5AR2, TBC1D2B, PRKAA2, ZNF224, IDE, RNF141, TNR, PHKA2, ZNF518A, BAZ2B, DDO, PAOX, ZNF688, TEP1, RPL35, TCTN1, ADPRH,
PRKCQ, FRZB, ACAP1, SACK1E, MRPS16, UROS, CBLIF, RPGR, DESI1, SEPHS2, KRT12, HSD17B11, DHX38, TAS2R3, GALNS, PUM1, MSC, IL18RAP, NLRP3, ADGRG3, FCGR1A, LOC100288594, FASN, DGLUCY, PMFBP1,
SCPEP1, NOP14-AS1, TIPARP, ELP6, DACH1, DPF1, FAM120C, ATF7IP, CRX, ARHGEF1, BTBD7, SLC25A3, HERC6, CNN1, POU3F3, CHMP5, MGAT3, LRP1B, RPS29, ANKRD55, HOXB3, PDCL, ZNF10, PLAGL1, PCNX2,
GABARAPL3, RRBP1, ATP5PF, ABHD4, ARL4D, CWC25, GADD45A, ATXN3, LCT, NRIP2, PABPC1, SIRT7, UROD, SAA3P, ZNHIT6, COL19A1, NOP14, TSPAN9, KIF21B, EPHA5, ARPC5, APEH, NRXN3, SPATA6L, APAF1,
CCNJL, BEGAIN, IFT27, KRT19P2, FKBP14, SLC25A5, EIF3M, RIPK4, PHC3, ICOS, HCAR3, MAF, ATP8A1, CARS1, GOLGA2P5, HTN1, TLX2, FLCN, CFLAR, GPER1, ZNF84, TNFRSF10C, FAM106A, DPEP2, SKI,
DHX34, SAMM50, AOC1, MUC6, PRPF31, CCR6, CHRNB4, SMU1, ITCH, H1-4, PIK3R4, WDR33, DDX24, CYTH2, APOBR, AAK1, FOXN2, ATP11A, PIGR, GH2, CCR3, GLP2R, DNAAF1, SCAPER, SPATA20,
PWP2, ANP32A-IT1, KIAA0509, TRAV8-3, KLF17P1, MARS1, PDCD11, HES2, VAPB, CAMK2B, NGDN, NOL9, H2AC15, PRR14L, FOXD2, TRIM15, SPAM1, SMO, PEX11A, ZFP36, STOML1, CPLANE2, CRYBB3, CCDC51, EXTL3,
KPTN, ZNF484, LRPPRC, COX15, TMEM161A, HPCA, LINC01587, SPATA2, ZNF226, UTP14A, NOS3, ERAP2, NPR3, CC2D1A, PRMT5, PTPN22, RBMS2, SERGEF, FCAR, CARD8, CLCN7, PGAP1, PTCH2, POLR2A, PUS7,
TRMT9B, ARL3, PLCG1, ZNF444, BAALC, OR2J2, CYRIB, TNNT2, CDC14A, AMELX, RFX1, SSX5, MYCN, R3HCC1L, SKIC8, FLJ11292, MMP8, ENPP4, MAPK8, NACA4P, FOLR3, FIS1, WSCD2, UBE2G2, NBN,
SLC45A2, SIX1, RCAN3, RYR2, RARB, PDCD6, RNASEH2B, POLR3E, CADM4, RNASEL, MYL10, NOP56, COLGALT2, CLUL1, ARHGAP6, DKFZP434C153, RBMX2, FAH, LOC100272228, GPR171, ZNF337, LAPTM4A, CCDC71, LIPF, FAM50B

Down-regulated or lower (300):
AASS, ABCC8, ABCD1, ABHD8, ABI2, ACTN1, ACTN3, ADAM19, ADAM20, ADAM23, ADAM3A, ADCY2, AGO2, AGO3, AKR1D1, AMELY, AMHR2, ANKS1B, ANP32CP, ANTXR1, AOAH, APC, AQR, ARHGAP10, ASF1B,
ATG2B, ATG4B, ATMIN, ATP5ME, ATP6V0B, ATXN8OS, BABAM1, BHLHE41, BTBD1, BUB1, C11orf68, C1orf159, CAMKV, CAPZA2, CAPZB, CAST, CBR4, CCDC177, CCDC87, CCKAR, CCL16, CCN1, CD9, CDC6, CDCA8,
CDH20, CDK13, CDKL5, CDX4, CDY1, CEP97, CER1, CHST4, CLDN14, CLDN9, CLSTN1, CMPK1, CNKSR1, CNMD, COA7, COMMD9, CRB1, CRHR2, CROCCP3, CRYGC, CYLC2, CYP2A13, CYP2F1, DENND4B, DNM2,
DOCK10, DUT, E2F1, EDEM3, EEF1AKMT2, EFCAB14, EFCC1, EI24, EIF4E, ELK3, ENOPH1, EPN3, ERCC6L, ERP44, EZR, FAM114A2, FEN1, FEV, FGF6, FNDC11, FSCN3, GABPB1-IT1, GCA, GHRHR, GLI3,
GNA11, GNE, GNPAT, GP6, GPC1, GPR107, GPR143, GPR45, GRM2, GSTT4, GTF2E1, GTSE1, H2AZ2, HDGFL3, HJURP, HMGCS1, HOMER2, HSF2BP, HYAL4, ICAM1, ICMT, IFNA8, IL17RC, ILK, ING3,
INPP5B, INSL3, IPO9, ITGB5, ITM2C, KANK1, KCNG2, KCNQ4, KDELR3, KIAA0586, KIF13A, KIF23, KIF5C, KRT3, KRT35, KRT38, KRT4, KRTAP2-4, KRTAP5-9, LARP4, LEF1, LEMD3, LHX3, LIMK1, LIMS2,
LOC100505870, LPAR4, LRRC75B, LSAMP, LSM14A, LUZP1, MAGI1, MAMLD1, MAP3K10, MAPK1IP1L, MASP1, MAT2A, MBL1P, MBOAT7, MCM4, MICU1, MMP1, MOB1A, MPP1, MPP3, MRPL41, MRPS22, MSH6, MTCL2, MTSS2,
MUC3A, MVK, MYL12A, MYL3, MYT1L, N4BP2L1, NEU3, NFE2L1, NFKBIA, NMBR, NME7, NPEPPS, NR6A1, NRL, NSG1, OAS3, OLFML2B, OPRM1, OR1F1, OR3A3, OXCT2, PARD6A, PARG, PCDHA10, PCDHA2,
PCDHB17P, PCDHGC3, PCSK1, PDAP1, PDE6C, PDLIM5, PDLIM7, PICALM, PIGV, PKN1, PKN2, PLK1, PLK3, POLR3K, POPDC2, PORCN, PPEF2, PPIL2, PPIP5K1, PRDM14, PROP1, PRPS1L1, PRRG3, PSG2, PSME3IP1,
PTPRJ, PYY2, RAD51D, RAD54L, RANBP10, RANBP9, RBBP9, RDH16, RDH8, RELA, RFX2, RGP1, RING1, RLF, RNF10, RSRC2, SARDH, SBNO2, SCGN, SCT, SCUBE3, SERPINB13, SH3GL2, SHBG, SLC18A1,
SLC1A6, SLC22A4, SLC4A10, SLC6A1, SMCP, SNRNP40, SPACA9, SPICE1, SPINT3, SPMAP2, SPTB, SREBF2, SSR1, SUMO1, SUMO3, SZRD1, TACO1, TACR2, TADA2A, TAT, TDG, TEDC2, TG, THEMIS2, TIMELESS,
TMEM50A, TMPO, TMX4, TNFSF15, TOP3B, TOR1A, TRAF6, TRAIP, TSHB, TSN, TSR3, UBXN7, URB2, USP49, VHL, WAC, WDHD1, YWHAZ, ZBTB43, ZCCHC14, ZMYM4, ZNF132, ZNF142, ZNF215, ZNF221
